Gene set: Prediction Microrna Integrative Modeling GSE124530 1
Species: Homo sapiens
Database: Enrichr library RNAseq Automatic GEO Signatures Human
Study: GSE124530
Set type: genes differentially expressed between conditions of a GEO RNA-seq study

Up-regulated or higher (250):
ABCD1, AC012314.1, AC012314.2, AC012314.3, AC012314.4, AC012314.5, AC012314.6, AC243587.1, ACAA1, ACO2, ADAM10, AHSA1, AK2, AKAP1, AKAP8, AKIRIN1, ALDH4A1, ALKBH5, AMD1, ANKH, ANO10, ANXA7, APEX1, ARMCX3, ASAP1,
ATG4A, ATL3, ATP2A2, ATP5ME, ATP6V0D1, ATP6V1H, BACC1, BCL2L2-PABPN1, BCOR, BEND3, BLOC1S1, BRD3, BRPF1, BTF3L4P2, BUD23, BZW2, C2CD2L, CACTIN, CACUL1, CALCOCO1, CALCOCO2, CCT3, CD164, CD46, CDC6,
CDKN1A, CDS1, CDYL2, CHRNA10, CICP16, CLN6, CRYZ, CSTF2, DAB2IP, DAG1, DCTN3, DDX12P, DDX24, DENND1A, DERA, DHX8, EBNA1BP2, EDF1, EDIL3, EIF3D, EIF4B, EIF4EBP2, EIF4HP1, ELAC2, EMC2,
ENGASE, EPHB4, ERGIC2, ERICH1, ESYT1, EXOSC5, FAF1, FAR1, FBXW11, FEN1, FOXD4L4, FYCO1, GALNT2, GALNT4, GART, GEMIN4, GFM1, GID4, GPAM, GPKOW, GPS1, GRHPR, GRPEL1, GS1-114I9.3, GSK3A,
GSTT2B, GTF3C3, GYS1, HAUS7, HCN2, HMGB3, HMGN2P5, HNRNPF, HNRNPH2, HPDL, HSP90AB1, HSPA1A, HYAL2, IDH3G, IFT54, IMP4, INTS9, IQCE, ISCA1P1, KDM3B, KRT18, KRT8P39, LAMTOR1, LAP3, LIMK1,
LONRF3, LSM14B, LYN, MANEAL, MAP2K6, MAPKAPK2, MAPRE3, MARCKS, MCM2, MFAP1, MGAT4B, MITF, MORN2, MRPL35, MRPS21, MYBBP1A, MYO1E, NBEAL2, NCOR2, NDUFB3, NEFH, NEURL4, NFIC, NFIX, NFKB2,
NOL8, NOLC1, NPM1P6, NPR2, OGDH, OSBPL5, PACSIN2, PALM2AKAP2, PBXIP1, PCYT2, PDE3A, PDE7B, PDIA3P1, PFKM, PHB2, POLR1D, POLR1E, POLR2F, PPARGC1A, PSMC6, PXN, QDPR, QTRT1, RAD51AP1, RALGAPA2,
RBIS, RBM19, RCC1, RNF141, RNF20, RP1-179P9.3, RP11-134E15.2, RP11-163E9.2, RP11-22B23.1, RP11-380G5.3, RP11-424C20.2, RP11-466H18.1, RP11-529K1.3, RP11-574E24.3, RP11-618P17.4, RP11-61N20.3, RPL10A, RPL3, RPP25L, RPS10-NUDT3, RPS24, RUVBL2, S100A13, SAMM50, SCAF1,
SCARA3, SCFD2, SDHD, SESN3, SETD7, SF3A1, SLC9A6, SORBS2, SP110, SPDYE10, ST3GAL1, ST7, STYX, SYNJ2BP-COX16, SYNM, TADA3, TAP2, TBC1D14, TBC1D16, TBC1D3D, TCEA1P2, THOP1, TIMMDC1, TMCO4, TMED7,
TMEM120B, TMX3, TSFM, TSPYL1, TSR3, TUBA1B, TUBA1C, UQCRH, VPS39, VTA1, WDR3, WDR37, WDTC1, WNT7B, WWC2, XPNPEP1, XRCC1, XXBAC-BPG111L9.8, ZCCHC9, ZNF133, ZNF468, ZNF618, ZNF664, ZNG1C, ZWINT

Down-regulated or lower (250):
AC010468.1, AC104534.3, ADGRG1, AGAP14P, AGAP4, AK4, ALG5, ANKFY1, ANKRD18A, ANKRD30BL, ANO7, ANPEP, AP000304.12, AQP1, ARAP2, AREG, ARFIP1, ASF1B, ASNS, ATF3, ATP10D, ATP11C, ATXN1L, AVL9, BEX2,
BMPER, BNIP1, BTLA, CA12, CAB39L, CAMK4, CASK, CCND3, CCSER2, CD276, CDC42SE1, CDH12P2, CDK4, CELF3, CHAC1, CHSY1, CLCN5, CLDN12, CLEC1A, CLOCK, CNIH2, CNOT6, CRIM1, CRYBG1, CSF1,
CTDSP1, CYB561A3, CYBRD1, CYP1B1, DGKE, DLX2, DNAJC13, DNAJC3, DNAJC5, DOLPP1, DSC2, DSC3, DYRK2, EDEM1, EDN2, ELAPOR2, EML1, EML4, ENTPD7, EPHA3, EPHA5, EREG, ERLIN1, ETV4, FAM110D,
FAM194C, FAM90A2P, FERMT2, FGF2, FIZ1, FZD6, GABRG2, GAN, GARIN5B, GAS2L1, GATAD2A, GBX2, GK, GLIPR2, GLIS1, GLMP, GLS, GNPNAT1, GNPTAB, GPD2, GREM1, GTF2IRD2P1, HACD2, HAS2, HM190170.1,
HMOX1, HSDL1, ID2, IFI44L, IFRD1, IGFBP3, IGFBP4, IGSF9, IL11, IMPDH1, IQUB, KCNG1, KCNJ5-AS1, KCTD16, KCTD2, KLF4, KLRA1P, LGR5, LHFPL2, LIFR, LYPD1, MAFA, MALT1, MAP3K12, MAPK3,
MBOAT2, MED10, MEX3D, MINDY2, MMD, MYLK2, NACC1, NDRG3, NEMP2, NFATC2, NFATC4, NINJ1, NOTCH3, NOTUM, NRCAM, NRP1, NTN4, OLFML2A, OTOGL, PAPPA, PCDHA3, PCYT1B, PDGFRB, PGAP6, PHLPP2,
PIEZO2, PITPNM3, PKD1P5, PLAGL2, PLAU, PLCXD2, PLSCR4, POC1B-GALNT4, PRKCE, PRSS8, PTPN1, PTPRJ, PTTG1IP, PURG, RALB, RAPGEF2, RASA2, RASSF8, RND1, RNF138, RNF38, ROPN1L, RP11-1035H13.3, RP11-1223D19.5, RP11-160H12.3,
RP11-368J21.3, RP11-415I12.2, RP11-443P15.2, RP11-49K24.9, RP11-763B22.3, RP11-83J16.3, RPS2P7, RRAGD, RTKN2, RTL8B, SALL3, SDCBP, SEMA4B, SERINC5, SERPINE1, SLC19A1, SLC22A16, SLC25A22, SLC2A3, SLC30A7, SLC35A5, SLC35D1, SLC41A2, SLC44A1, SLC52A2,
SLC6A9, SLC71A2, SLC9A8, SNAI1, SNCG, SOBP, SOCS1, SORL1, SOWAHC, SPATA31A1, SPCS2P4, SPOCD1, SPRED1, STAC, STIM2, STK35, SUMO1P3, SUN2, SUZ12, TARBP2, TBC1D9, TDG, TGFBR3, TGOLN2, THBS3,
TK2, TLR4, TMEM256-PLSCR3, TNFRSF10B, TNFRSF21, TNXB, TRIB3, TRIM2, TRIM47, TWF1, UBASH3B, UBE2SP1, UNC119B, UST, VWA7, YRDC, YWHAZ, ZBED3, ZDHHC20, ZFAND2A, ZMAT3, ZNF365, ZNF709, ZNG1F, ZYX
